RAG1 KO MOUSE GSE6858 CREEDSID GENE 1240
Mus musculus, Enrichr library TF Perturbations Followed by Expression

Study: GSE6858
Set type: genes differentially expressed after knockdown, knockout, mutation or overexpression of the named gene
Resource: http://www.ncbi.nlm.nih.gov/geo/

Up-regulated or higher (267):
Abhd11 Ahsg Alg9 Anapc4 Aox1 Ap2s1 Apbb1 Arl8b Armc10 Asxl3 Atp5f1d Atp6v0c Atp6v1e1 Atraid Aven Bcl2l10 Bcl3 Bcl9 Brms1l C2cd3 C3 C8g Capn5 Capn7 Cass4
Ccser2 Cct7 Ccz1 Cd83 Cdc5l Cdh11 Cdh7 Cdr2 Celsr1 Cenpu Cep135 Cep57 Chchd3 Chgb Chrm4 Col4a1 Cops8 Cpsf1 Crb3 Crhr1 Crybb1 Csrp1 Cstf2t Cyb5r4 Cyp2e1
Daglb Dctn5 Dgat2 Dnajb11 Dpep1 Dvl1 Dynlrb1 Eif2b1 Eif3d Eif4g2 Eln Elovl5 Emc6 Emilin1 Entpd5 Eri3 Etfb Etv3 Exoc3l2 Ezr Fabp6 Fat4 Fbn1 Fbxl6 Fhl2
Fkbp3 Fkbp4 Foxa1 Foxn1 Fpgs Fryl Gapdhs Gars1 Gdap2 Gja1 Gjb3 Glb1 Gnpnat1 Golga5 Gp1bb Gpn3 Gpr34 Gpx7 Grin3b Gripap1 Gsg1 Gstt2 Gys2 Gzma H4c2
Hal Haus6 Hdac3 Hddc2 Hdhd5 Hgs Hmgb3 Hspbp1 Htr1b Iars2 Ifi27 Il17rd Ino80 Irak2 Irs4 Itgb2 Jade3 Jarid2 Kcnn4 Kif12 Kit Laptm4a Leprotl1 Lgals12 Lmo7
Lrrc4 Ltb4r2 Ly6h Lyl1 Fez1 Magoh Map2k1 Mapk15 Mcm4 Med31 Mfsd11 Miip Mindy2 Mip Mis12 Mkks Mmachc Mmut Mpc1 Mtcl1 Nabp2 Nagk Nags Nanp Ndufa2
Ndufa9 Nefh Nefl Nfrkb Nmur2 Nop2 Notch1 Nr1d2 Nr1h2 Nr2c2 Ooep Osbpl1a Osgep Pabpc5 Pam16 Parp2 Pask Pdgfrl Pdxk Pdyn Pfdn5 Phlpp1 Phox2b Pik3cg Pof1b
Polr2c Ppat Ppil6 Ppme1 Prkn Prm3 Prph Prr27 Pycr3 Rab1b Rab3b Rcbtb2 Rev1 Rexo1 Rfwd3 Rhbdd2 Rhog Ripk4 Rmdn3 Rnf34 Ror1 Ros1 Rras2 Rrp1 Runx1t1
Samd4b Scarb1 Sclt1 Sdf2 Sdha Septin9 Sertad4 Sgce Sgk1 Sirt3 Slc13a3 Slc16a2 Slc18a3 Slc22a8 Slc23a3 Slc2a4 Slc37a3 Slc9a1 Smco4 Smim11 Smurf1 Snrpa1 Sobp Spop St3gal3
Strn3 Stxbp4 Sv2a Svep1 Syt5 Tbcd Tceanc2 Tdrd3 Tectb Tgfbrap1 Tlr7 Tmem38a Tmem39a Tmem97 Tmsb4x Trim28 Trip4 Trpm4 Tsen54 Tspan10 Tstd3 Txndc12 Txnrd2 Tyw1 Ubap2
Ube2r2 Uchl5 Ush1c Usp29 Usp33 Utp11 Utp15 Utrn Vamp4 Vcl Vsig10l Wrn Xk Yap1 Yipf3 Zfp36l1 Zp1

Down-regulated or lower (186):
Aamp, Aco1, Acvr2b, Adam17, Agtpbp1, Aldh3a2, Ambp, Ankrd10, Apba3, Aprt, Arl6, Arnt2, Arrdc2, Asf1b, Aspa, Atp9a, Aup1, Bex2, Bin1, Brd2, Btnl10, C1ql2, Calu, Carhsp1, Ccdc97,
Ccl5, Ccnd3, Ccnt2, Cct6b, Cd160, Ces4a, Cfi, Cntln, Cog4, Cpq, Crb1, Dcaf12l1, Dclre1a, Dctn1, Ddx17, Dennd2d, Dhx40, Dnah8, Dnajc4, Dvl2, Dydc2, Dynap, Dysf, Ebf1, Ednrb,
Efcab14, Eif1, Eif2b5, Emc7, Exo1, Exosc4, Fam53a, Fam76a, Fbxl20, Fgf14, Flot2, Fut1, Fzd9, Gabarap, Gabra6, Galnt4, Gas7, Ggnbp2, Gltp, Gnal, Golga7, Gpa33, Gpm6b, Gpr101, Gstt1,
Hmg20b, Hoxa2, Hvcn1, Ift54, Inpp5b, Itprid2, Kcnj10, Kdm4b, Lilrb4a, Lin37, Lrif1, Lsm12, Lsm14b, Ltbr, Ltf, Lzts3, Maged1, Manba, Mat1a, Met, Mettl17, Mlst8, Mpi, Mrgprg, Mrps33,
Ms4a15, Mxra7, Myl12b, Myo1f, Mzb1, Naa38, Nae1, Necab2, Nefm, Nek7, Nfx1, Nifk, Npdc1, Nup160, Nxnl1, Oaf, Odf2, Panx3, Paxbp1, Pbdc1, Pdha1, Phactr2, Picalm, Pnkp, Pnpo,
Pnrc2, Poldip2, Polr1a, Polr2a, Polr2m, Ppp1r11, Prdm1, Prdx1, Prkg1, Prnp, Prpsap1, Prr9, Psmb7, Psmc3ip, Pspn, Ptbp2, Ptgdr, Ptpn22, Qprt, Rbck1, Rbpj, Rdh16, Rhcg, Riok3, Sag,
Rps20, S100a11, Sack1f, Sem1, Sla, Sgms1, Sh2d3c, Shmt2, Slc15a1, Slc23a2, Slc25a3, Slc39a2, Slc61a1, Slc67a2, Snap29, Snord47, Sp7, Stk10, Stmn2, Surf2, Taf1c, Tcf23, Tcl1, Tdg, Tmem14c,
Tnpo2, Trmt112, Tuba1b, Uba3, Uchl3, Ucn3, Vstm5, Wdr89, Wfikkn2, Zbtb17, Zcchc2
